Noscapine-570 mg/kg in CMC-Rat-Bone marrow-5d
Rattus norvegicus, Enrichr library DrugMatrix

Set type: genes differentially expressed in rat or human cells and tissues after a compound
Resource: https://ntp.niehs.nih.gov/drugmatrix/

Up-regulated or higher (306):
Fcna, Ppie, Msl2, Serf2, Psme1, Chst10, Ier2, Fermt3, Psmc2, Calm3, Rapsn, Gnb1, C1qc, Cxcl12, Ywhah, St3gal5, Psmb3, Apobec1, Luc7l2, Cln6, Ccl6, Tmem147, Phb2, Atp6v0b, Il1b,
Mdc1, Limd2, Copz1, G0s2, Psmd3, Eef1b2, Tor1aip1, Lyar, Cggbp1, C1qa, Nsmce1, Sdf2l1, Chst12, Gatad2b, Auh, Sf3b2, LOC682217, Vamp5, Rgs2, Aif1, Ikzf5, Spc24, Thoc5, Puf60, Rbm17,
Sdhb, Rps20, Psme2, LOC366772, Banf1, Ndufb8, Psmd13, Ddx39a, Use1, Msrb1, Rps15, Ibsp, Rps3a, Capg, Arrb2, Ndufa5, Mrps33, Gadd45gip1, Atp6v1c1, Med1, Vsir, Rcor1, Dohh, Nme2, Ube2l6,
Hdac1, Lamtor4, Cuta, Tmem223, Hspe1, Mrps23, Rexo2, Pabir1, S100a4, Pdlim1, Pklr, Anapc11, Septin1, Dnajc9, Ghdc, Npc2, Nptxr, Pop7, Cox14, Ccdc80, Mgat3, Ccdc22, Pth2r, Amigo3, Gpr21,
Tmem14c, Mrpl16, Rpl32, Hspa5, Lgals3bp, Igfbp5, Mrps35, Psmb4, Nap1l4, Ubxn6, H1f0, Pgls, Etf1, Wdr1, Exosc4, Nup210, Fos, Cox17, Ehd2, Hdgfl2, Fcgrt, Ndufaf8, Rab11a, Kcna2, Jchain,
Exosc7, Swi5, C1qb, Psmd2, Rpl39, Uqcrh, Mrps14, Mcpt1, Nup93, Wdr18, Inhbe, Polr2i, Nudt16l1, Tardbp, Nsun2, Fen1, Zdhhc16, Gins1, Ngdn, Stat3, Anapc15, Ndufa3, Zfp36, Mob2, Fkbp11,
Eif2s1, Baat, Clpp, Dkc1, Mthfd1l, Alas2, Carhsp1, Taldo1, Sae1, Wdr83os, Uba2, Mrpl28, Tsc22d4, Popdc2, Scn4a, Rfc2, Lman1, Sars1, Dusp2, S100a9, Fn3k, Lyl1, Nucks1, Gstp1, Uqcc2,
Trappc2l, Cnot8, Ctdsp1, Mmp9, Ca3, Sert1, Fbxo7, Mybl2, Tagln2, Capn15, Txnl4b, Tmem176a, Dhrs1, Pfdn1, Hrg, Oas1k, Tnpo3, Mif, Guk1, Eif5, Bola1, Ppa1, Pgap6, Psmb10, Phpt1,
Cavin3, Trim27, Gata1, Ndufb11, Wdr12, Galnt2, Prkag1, Urm1, Arl6ip5, Adora3, Cops9, Atg101, Cdc45, Armc10, Gda, Mrpl17, Cib1, Dnase1l3, Eif3g, Arpc1a, Cdh1, Kifc1, Glod5, Tubb4b, Mrps5,
Nap1l1, Haus7, Gpsm3, Alad, Ctsf, Akr1a1, Minpp1, Cavin2, Park7, Cstb, Haus4, Tmem256, Ndufs7, Rabl6, Runx1, Fbl, Tmem222, Pmvk, Ndufv2, Mag, Yrdc, Atp5f1d, Pts, Hmga2, F5,
Hspa8, Gldc, Vps51, Fbxo9, Ttc1, Pecr, Flna, Usp5, Txn1, Churc1, Tyrobp, Dnpep, Tmem50a, Srrm2, Tacr1, Pycr2, Lamtor2, Khk, Prg2, Rbpms2, Bach1, Ncaph2, Fancd2, Smad5, Mutyh,
Itpa, Rps10, Immt, Prpsap2, Mmp2, RGD1563521, Arf5, Hcfc1r1, Ggh, Psmc4, Naxd, Hddc2, Wbp1l, Mgmt, Dis3l, Acaa2, Rps6, Rgs12, Osgep, Sumo3, Psma5, Hbs1l, Lzts2, Rbm8a, Sap18,
Mvk, Itm2c, Isyna1, Dpp7, Nedd8, Ankrd52

Down-regulated or lower (294):
Acp5, Acta2, Acyp1, Adgre5, Akt1, Akt2, Alox15, Alox5ap, Als2cl, Ankrd10, Ankrd13c, Anxa1, Ap1s2, Arf4, Arhgap11a, Arhgap45, Arhgdib, Arhgef18, Arl5c, Arpc1b, Atosb, Atp1b3, Atp5mc2, Atp5mc3, Atp5pb,
Atp5po, Atp6ap2, Azi2, B3GNT1, Baz1a, Bcas2, Bpgm, Bst1, C17h6orf62-ps1, Ca2, Calm2, Ccdc47, Ccni, Ccnl1, Cd36, Cd37, Cd48, Cd53, Cd63, Cdc25b, Cdc42, Cdk1, Cdkn2c, Cdv3l1, Ceacam1,
Cert1, Cfl1, Chd3, Chtopl1, Cks2, Clk4, Cltc, Cmpk1, Cmtm7, Cnp, Cnppd1, Copa, Cox7b, Cpeb4, Cr1l, Creg1, Ctbp1, Ctsz, Cul3, Cycs, Dazap1, Ddx6, Degs1, Dek, Dennd5a,
Dlgap5, Dnmt1, Dock8, Dstn, Dynll1, Eef1e1, Eef1g, Eif4a1, Eif4e2, Eif5b-ps1, Emb, Etnk1, Ewsr1, Fam111a, Fbxl5, Fbxo11, Fcmr, Fcnb, Fech, Fem1b, Fgl2, Fmnl1, Fnbp4, Fth1, Gabarap,
Gclm, Gdi2, Glcci1, Gmfg, Gnai3, Golga7, Gripap1, Gsta2, Gypc, H2ax, H2az2, Hadhb, Hck, Hectd1, Hemgn, Hipk1, Hmgb2, Hmgn3, Hnrnpa1, Hnrnpf, Hnrnpk, Hnrnpm, Hopx, Hp1bp3, Hsbp1,
Il16, Il2rg, Ipo7, Ivns1abp, Kdelr2, Kel, Lbr, Lcn2, Lcp1, Lcp2, Ldha, Ldhal1, Lig4, Lmo4, LOC120102456, LOC685548, Lsm14a, Lyz2, Macroh2a1, Mcm4, Mki67, Mknk1, Mkrn1, Mob1a, Mrfap1,
Msl1, Myh9, Ncapd2, Ndel1, Ndufb10, Nedd4, Nedd4l, Nfe2, Cbfb, Nme1, Nnt, Nop53, Notch2, Npm1, Nudt21, Nudt4, Ola1, Osbpl9, Ostf1, Oxa1l, P4hb, Papss1, Pcbp1, Pcna, Pdia3,
Pgam1, Phf2, Phospho1, Pilrb2l2, Plac8, Plrg1, Pnrc2, Pole, Polr2g, Ppp1cb, Ppp1cc, Ppp2r1b, Prc1, Prdx2, Prelid1, Prpf39, Prr14, Psma1, Psma2, Ptprc, Rab11b, Rab5if, Rab6a, Rack1, Raly,
Ran, Ranbp9, Rb1, Rbbp6, Rbbp7, Rbm39, RBMXRT, Resf1, Rfc1, Rgs19, Rheb, Rmnd5a, Rnf10, Rpl10, Rpl10a, Rpl12, Rpl23, Rpl29, Rps17, Rps19, Rps5, Rps8, Rpsa, Rraga, Rrm1,
Rsad2, RT1-Da, Sdcbp, Selenop, Sephs2, Serbp1, Serp1, Slc16a1, Slc25a3, Slc38a2, Sltm, Slu7, Smim14, Snrpel1, Snw1, Snx3, Snx5, Sod1, Sparc, Spcs3, Sptbn1, Srgn, Srsf11, Stard7, Stk10,
Stk38, Stmn1, Stradb, Sypl1, Tcp1, Tcp11l2, Tfrc, Tgoln2, Timm23, Tmcc2, Tmed10, Tmed2, Tmed9, Top1, Tpm4, Tpt1, Trak2, Tram1, Trim5, Trir, Tspan3, Ttyh3, Tuba1b, Tubb5, Txnip,
Ube2b, Ubr7, Ucp2, Uhrf2, Urod, Uso1, Usp14, Usp33, Vdac2, Vdac3, Vim, Wdr45, Wipf1, Xpo7, Ybx1, Ybx3, Ypel4, Zfp36l2, Zfx
